Organism: Homo sapiens
Source: Enrichr library LINCS L1000 Chem Pert
Set type: genes differentially expressed after treatment with a drug or compound
Resource: https://clue.io/

Up-regulated or higher (26):
- OPRM1 (opioid receptor mu 1)
- CDKL2 (cyclin dependent kinase like 2)
- RARB (retinoic acid receptor beta)
- DMAC2 (distal membrane arm assembly component 2)
- FXR1 (FMR1 autosomal homolog 1)
- ST3GAL6 (ST3 beta-galactoside alpha-2,3-sialyltransferase 6)
- NR2F6 (nuclear receptor subfamily 2 group F member 6)
- GUCY1B1 (guanylate cyclase 1 soluble subunit beta 1)
- NRF1 (nuclear respiratory factor 1)
- B9D1 (B9 domain containing 1)
- HADHA (hydroxyacyl-CoA dehydrogenase trifunctional multienzyme complex subunit alpha)
- DYRK1B (dual specificity tyrosine phosphorylation regulated kinase 1B)
- SLC26A1 (solute carrier family 26 member 1)
- LAMB4 (laminin subunit beta 4)
- ALDH3B1 (aldehyde dehydrogenase 3 family member B1)
- PNLIPRP2 (pancreatic lipase related protein 2 (gene/pseudogene))
- TMT1A (thiol methyltransferase 1A)
- AP2S1 (adaptor related protein complex 2 subunit sigma 1)
- CHORDC1 (cysteine and histidine rich domain containing 1)
- ATP6V0E1 (ATPase H+ transporting V0 subunit e1)
- CCDC81 (coiled-coil domain containing 81)
- PMPCA (peptidase, mitochondrial processing subunit alpha)
- PIGV (phosphatidylinositol glycan anchor biosynthesis class V)
- RREB1 (ras responsive element binding protein 1)
- ATXN7L1 (ataxin 7 like 1)
- ITGB3 (integrin subunit beta 3)

Down-regulated or lower (13):
ANK1, ARHGAP28, CDH3, CFAP68, COL4A3, CYLD, FGFR4, LINC00339, NR4A2, OR10J1, PWP1, RENBP, SERPINA6

Gene set: CPC006 HCC515 6H-BRD-K14696368-10.0
